MK-3903_C32
Homo sapiens, Harmonizome dataset Tahoe Therapeutics Tahoe 100M Perturbation Atlas

MK-3903 perturbation in C32 cell line (Tahoe Therapeutics)

Set type: drug perturbation
Association: gene-drug perturbation associations by differential expression of gene following drug perturbation
Measurement: gene expression by RNA-seq

Increased expression (100):
HSP90B1 NAMPT HSPA5 PDIA4 HIVEP3 ESYT2 FMNL2 HSP90AB1 GBE1 IGFBP3 NEDD4L ERO1A IFRD1 IL1RAP LOC102724023 P4HA1 PTK2 TAC4 PLOD2 CANX PITPNC1 MKLN1 NUP58 FNDC3B CDC73
COG5 ASPH SLC5A3 NBAS COPA HIF1A CTNNA1 BHLHE40 FYN PFKFB4 EGLN1 MACF1 SEC24A KMT2E SLC2A3 UBE2H TMEM178B ZSWIM6 GOLGA4 HIVEP2 ARFGEF3 RNF19A AFDN ZFAND3 ANO6
LEF1 ANXA2 NAV2 SPAG9 MEF2A UBA6 SETBP1 PLA2G4A RYBP TPD52 KDM5B TPR NT5C3A UBR5 CALR PDIA3 SNX14 USP37 INPP4B JMJD1C AKAP12 RLF FOS NDRG1 PXMP2
BRIP1 CENPF NPM1 PRELID2 SPTBN1 JUN MGAT5 PTPN14 FLNB GLS2 SBF2 INTS6 APLP2 PPFIBP1 BIRC2 ARIH1 ASAP1 PALM2AKAP2 HELZ IGF1R NHSL1 ATF6 EMP1 KMT2C SLC9A1

Decreased expression (100):
- NLGN1 (neuroligin 1)
- VGF (VGF nerve growth factor inducible)
- SERPINE2 (serpin family E member 2)
- DCT (dopachrome tautomerase)
- IGFBP5 (insulin like growth factor binding protein 5)
- IMMP2L (inner mitochondrial membrane peptidase subunit 2)
- NAV3 (neuron navigator 3)
- TMSB10 (thymosin beta 10)
- GPC6 (glypican 6)
- MAGI2 (membrane associated guanylate kinase, WW and PDZ domain containing 2)
- POTEF (POTE ankyrin domain family member F)
- PDE10A (phosphodiesterase 10A)
- ACTG1 (actin gamma 1)
- MACROD2 (mono-ADP ribosylhydrolase 2)
- SCD (stearoyl-CoA desaturase)
- S100A6 (S100 calcium binding protein A6)
- GAPDH (glyceraldehyde-3-phosphate dehydrogenase)
- TRIM2 (tripartite motif containing 2)
- VIM (vimentin)
- PTCHD4 (patched domain containing 4)
- PRKD1 (protein kinase D1)
- MDM2 (MDM2 proto-oncogene)
- FRMD4A (FERM domain containing 4A)
- NUCKS1 (nuclear casein kinase and cyclin dependent kinase substrate 1)
- SPARC (secreted protein acidic and cysteine rich)
- FHIT (fragile histidine triad diadenosine triphosphatase)
- PLCB1 (phospholipase C beta 1)
- AHCYL2 (adenosylhomocysteinase like 2)
- HLA-B (major histocompatibility complex, class I, B)
- PTPRD (protein tyrosine phosphatase receptor type D)
- CD44 (CD44 molecule (IN blood group))
- NPC1 (NPC intracellular cholesterol transporter 1)
- CTTNBP2 (cortactin binding protein 2)
- FBXL7 (F-box and leucine rich repeat protein 7)
- FMN1 (formin 1)
- PTPN12 (protein tyrosine phosphatase non-receptor type 12)
- ST6GALNAC3 (ST6 N-acetylgalactosaminide alpha-2,6-sialyltransferase 3)
- S100A9 (S100 calcium binding protein A9)
- NEGR1 (neuronal growth regulator 1)
- TAGLN2 (transgelin 2)
- CALD1 (caldesmon 1)
- CTSD (cathepsin D)
- GRID1 (glutamate ionotropic receptor delta type subunit 1)
- OXR1 (oxidation resistance 1)
- SCFD2 (sec1 family domain containing 2)
- PPP2R2B (protein phosphatase 2 regulatory subunit Bbeta)
- SOX5 (SRY-box transcription factor 5)
- SLC25A13 (solute carrier family 25 member 13)
- ZEB2 (zinc finger E-box binding homeobox 2)
- GNAS (GNAS complex locus)
- TIMP2 (TIMP metallopeptidase inhibitor 2)
- RPL35A (ribosomal protein L35a)
- AHR (aryl hydrocarbon receptor)
- PHLPP1 (PH domain and leucine rich repeat protein phosphatase 1)
- ADGRG1 (adhesion G protein-coupled receptor G1)
- ENOX1 (ecto-NOX disulfide-thiol exchanger 1)
- CD74 (CD74 molecule)
- RPL37A (ribosomal protein L37a)
- EHBP1 (EH domain binding protein 1)
- GHR (growth hormone receptor)
- TNNC1 (troponin C1, slow skeletal and cardiac type)
- DMD (dystrophin)
- PLOD1 (procollagen-lysine,2-oxoglutarate 5-dioxygenase 1)
- PCDH7 (protocadherin 7)
- MT1X (metallothionein 1X)
- TPI1 (triosephosphate isomerase 1)
- NRP2 (neuropilin 2)
- PI15 (peptidase inhibitor 15)
- LUC7L2 (LUC7 like 2, pre-mRNA splicing factor)
- PTMS (parathymosin)
- TNFRSF19 (TNF receptor superfamily member 19)
- PDE4B (phosphodiesterase 4B)
- STXBP5 (syntaxin binding protein 5)
- SREK1 (splicing regulatory glutamic acid and lysine rich protein 1)
- CYB5R3 (cytochrome b5 reductase 3)
- MEF2C (myocyte enhancer factor 2C)
- RPS19 (ribosomal protein S19)
- FTL (ferritin light chain)
- GULP1 (GULP PTB domain containing engulfment adaptor 1)
- SFTPA2 (surfactant protein A2)
- MMP16 (matrix metallopeptidase 16)
- SESN3 (sestrin 3)
- COL19A1 (collagen type XIX alpha 1 chain)
- HLA-A (major histocompatibility complex, class I, A)
- RPL34 (ribosomal protein L34)
- ENO2 (enolase 2)
- SOX6 (SRY-box transcription factor 6)
- NRG1 (neuregulin 1)
- HIPK2 (homeodomain interacting protein kinase 2)
- PFN1 (profilin 1)
- COL1A2 (collagen type I alpha 2 chain)
- HMCN1 (hemicentin 1)
- SRSF11 (serine and arginine rich splicing factor 11)
- CPEB2 (cytoplasmic polyadenylation element binding protein 2)
- DCBLD2 (discoidin, CUB and LCCL domain containing 2)
- MITF (melanocyte inducing transcription factor)
- MFSD12 (major facilitator superfamily domain containing 12)
- ARHGAP24 (Rho GTPase activating protein 24)
- SEM1 (SEM1 26S proteasome subunit)
- HMGA1 (high mobility group AT-hook 1)
